Set: CPC001 HA1E 6H-gr 127935 hydrochloride-10.0
Species: Homo sapiens
Database: Enrichr library LINCS L1000 Chem Pert
Set type: genes differentially expressed after treatment with a drug or compound
Resource: https://clue.io/

Up-regulated or higher (113):
ABCA1, ABI2, ACSBG1, ADRA1A, AFF1, ALDH3A2, ALDH7A1, ALOX5AP, ANKMY1, AP2B1, ATAD2, ATF5, ATP13A1, ATP2B3, ATP6V0E1, BAZ2A, BCLAF1, BMP3, CCT8L2, CCZ1, CD27, CDC14A, CDK16, CDKN1C, CDX1,
CFH, CMC2, CNNM3, CREBZF, CYP2A6, DERA, DHRS11, DLEC1, DOP1A, DPM2, DPM3, DRD1, DYRK2, EIF3M, ENTPD4, EPHX2, EPS8, FAM234B, FBXO11, FOXG1, FZD10, GGCX, GLP2R, GPNMB, GRM5,
HDC, HIP1R, IFNGR1, IMPDH1, ITFG2, ITGB3, ITM2B, ITPK1, ITPR1, IVD, KCNMA1, KIF18B, KIF1B, KNG1, LAMP1, LOC100505650, MYOZ1, NPBWR2, NPRL3, NR2F6, NR4A3, NRF1, NRTN, NUSAP1, OCM2,
OGDH, OGT, OR2W1, PDE4DIP, PMP22, PMPCA, PNLIPRP2, POLR1HASP, PREPL, PSEN1, PUM2, PYY, RARB, RNF19A, SOX4, ST3GAL6, TADA3, TCF7, TFDP1, TMEM63A, TRIO, UBE2C, UBR5, XPNPEP2, ZNF253,
ZNF329, ZNF783, ZNF787, ZNF79, ZNF839, ZNHIT2, ZNHIT3, ZNHIT6, ZNRF4, ZP2, ZPBP, ZSCAN12, ZYX

Down-regulated or lower (91):
ABHD8, AKR1C1, AOAH, APOC1, APOL3, APOL5, APOOL, ARHGEF18, ARHGEF2, ARID1A, ASS1, AURKA, BAMBI, BEX4, BGN, C1QL1, C2orf72, C3, C6orf120, CAPN1, CAT, CCDC92, CCL5, CCNH, CDK5R1,
CENPC, CHL1, CHRNA2, CHST3, CLEC4M, CMKLR1, CNOT8, COL11A2, COPS7B, COPS8, CRB1, CYP4B1, DAXX, DDX10, DKK3, DTNA, E2F1, ECD, EIF4EBP1, ELAC2, ENTPD2, EPHA3, F10, FAT1, FEZ2,
GFUS, GPR137, GRIN1, HAVCR1, ILRUN, ISYNA1, ITGB5, KIF5C, KXD1, LGALS8, LHFPL6, MAN2B1, MELK, MGRN1, MMP2, MPC2, MTMR1, NFIL3, NPEPL1, OR1D2, P4HA2, PKLR, REEP4, RFC2, RPA1,
RREB1, SERPINB13, SLC19A4P, SPEN, SPINK2, SRC, STMN1, SYT1, TNFRSF21, TNFRSF4, TRMT5, TSPAN3, TSPAN6, UGCG, VAT1, ZNF862
